# FBXL10 Male - Whole embryo Ablation GSE76552

Organism: Mus musculus
Source: Enrichr library RNA-Seq Disease Gene and Drug Signatures from GEO
Set type: genes differentially expressed between conditions of a GEO RNA-seq study
Resource: http://www.ncbi.nlm.nih.gov/geo/

Up-regulated or higher (497):
Hmgcs1, Srsf7, Cbx5, Dhx9, Rps3a1, Rps15a, Dhx15, Ddb1, Pdia3, Hdlbp, Hjurp, Cldn6, Mob1a, Tardbp, Tyro3, Ssr3, Pfkp, Rpl9, Ythdf3, Hspa9, Gnai2, Agps, Tpx2, Fstl1, Mki67,
Rpsa-ps10, Nucleolin, Slc44a2, Rps24, Clstn1, Srsf5, G3bp2, Psmc6, Npm1, Ddit4, Gdi2, Klhl9, Rpl22, Loxl2, Fignl1, Tjp1, Leng8, Tubb6, Rbm5, Plcb3, Ddx17, Clk1, Hsp90aa1, Mt1, Smc4,
P4ha2, Hnrnpa2b1, Rps6ka3, Nusap1, Pnisr, Rars1, Stc2, Rfwd3, Pdha1, Eno1, Fam162a, Rfc1, Fndc3c1, Pole, Papola, Fkbp9, Ddx6, Dkc1, Cacnb3, Rps27, Slc39a10, Syncrip, Smu1, Nop58, Chd4,
Slc16a1, Myh10, Agrn, Krt18, Dnajc3, Xpo1, Nrbp2, Copb2, Colgalt1, Bzw1, Rps15, Pgk1, Srsf10, Ero1a, Golm1, Ahctf1, Lbr, Gpbp1, Fyttd1, Hspa5, Igfbp2, Esyt1, Oga, Etnk1, Nap1l1,
Tcf12, Gpi1, Anxa5, Gnai3, Acot7, Cnot1, Pcdhgc3, Gapdh, Nucks1, Ipo11, Tpp2, Psmd1, Ccdc50, Lin7c, Prpf40a, Cops4, Igf2, Brd8, Kif20a, Vps26a, Otud4, Pdlim1, Mat2a, Ptprs, Aplp2,
Msmo1, Rsl1d1, Krt8, Dstn, Cadm1, Smc1a, Ccnb1, Tia1, Zfr, mt-Atp6, Ctsl, Cct8, Gm29216, Sptbn2, Pafah1b1, Bub1b, Yme1l1, Vps35, Usp9x, Tcp1, Tuba1a, Fkbp3, Paics, Smarca5, Calm2,
Nid2, Tnpo1, Sp1, Ptbp3, Ptpra, Rps27a, Rps4x, AI314180, Pkm, Eif3m, Kdelr3, Top1, Mt2, Tra2a, Col1a1, Eif1a, Rbm39, Dag1, Fndc3a, Capza2, Ckap5, Aldh9a1, Pfkl, Dcbld2, Ctnna1,
Hspa4, Lrp2, Flnc, Cmtm4, Nopchap1, Tnpo3, Stt3a, Arrdc3, Rab6b, Wdr43, Cyp51, Snx6, Vcan, Ca4, Cd164, Eprs1, Srsf11, Ap2b1, Far1, Slc1a5, Ptcd3, Rpl23a, Hnrnpk, Rpl17, Cd24a,
Kif11, Ncapg, Cops2, Nsa2, H2ax, Scd1, Eif4a2, Slc2a1, Colec12, Bpnt2, Ptms, Frem2, Copg2, Eif3e, Arglu1, Ak4, Caprin1, P4ha1, Slc2a3, Top2a, Canx, Arcn1, Ltbp4, Lamb1, Tpi1,
Acly, Prc1, Tm9sf3, Kpna1, Scd2, Nasp, Hnrnph1, Postn, Lamp2, Add3, Odc1, Sf3b3, Isyna1, Erbb2, Ide, Tmem123, Hnrnpa3, Ncaph2, Tnks2, Gm15500, Rsrp1, Ogt, Calm1, Capza1, Glul,
Nherf1, Pmp22, Srsf1, Nckap1, Nes, Psip1, Erp29, Dnajc10, U2surp, Srrm2, Eif4b, Snx5, Sparc, Eif3c, H1f0, Gm5641, Slc29a1, Anapc1, Etf1, Srsf3, Rpl39, Rpl7, Ranbp2, Cct3, Ldha,
Msh6, Calu, Flna, Rrm1, Nedd4, Rps7-ps3, Cse1l, Kpnb1, Ssr1, Vat1, Tpm2, Luc7l, Prelid1, Topbp1, Zc3h11a, Mtf2, Bcor, Dnaja1, Ptp4a2, Son, Rpl23, Acta2, Amd1, Iqgap1, Paip2,
Dync1i2, Rps14, Ahnak, Pgam1, Ireb2, Myef2, Copa, Tcea1, Ugdh, Pum2, P4hb, Csde1, Morf4l1, Rps18, Ncoa4, Sptan1, Ddx5, Anxa2, Mbtd1, Cdon, Mtrex, Snrnp200, Fxr1, Pgm2, Tagln2,
Gpx3, Crip2, Impdh1, Ctnnb1, Cct4, Ppp1cb, Hells, Bub1, Ftsj3, H2-K1, Cyfip1, Tceal9, Api5, Eif4g2, Ssb, Tuba1c, Mcm4, Arhgap29, Bmpr1a, Rpl21, Plppr3, Polr2b, Dek, Matr3, Mapk12,
Msx1, Peg3, Mcm6, Vegfa, Cdc27, Kpna2, Atad2, Kdm5b, Elp1, Pds5a, Sf3b1, Rpl4, Ipo7, Mgat4b, Podxl, Cul1, Ddx3x, Hnrnph2, Gmfb, Gprc5c, Ldhb, Mdm4, Dnmt3b, Cd63, Srp72,
Trip12, Eef1a1, Hmgb2, Fermt2, Crabp1, Eif3a, Ccnl2, Dars1, Pdk1, Eef1b2, Gm21092, Prtg, Asnsd1, Rpl26, Abce1, Gm7536, Rpl10a-ps1, Nup205, Kdm3a, Ccng1, Naca, Rps6, Rps6-ps4, Elp2, Myo1c,
Nbr1, Rpl13a, Rbbp7, Tpm4, Zfp106, Pnn, Galk1, Smc3, Aldh2, Arl6ip1, Arhgef25, Hnrnpu, Tra2b, Emb, Luc7l3, Fem1b, Ipo5, Cltc, Ddx46, Rdx, Myh7, Ddx1, Crmp1, Nono, Cbx3,
Aldoa, Bclaf1, GM11518, Smchd1, Ect2, Nsun2, AC152063, Bnip3l, Shmt2, Srrm1, Spint2, Fnbp1l, Plod2, Cul4b, Bnip3, Rpl15-ps3, Xrn2, Nlgn2, Zfp266, Prpf4b, Rps27a-ps3, Zmym2, Ttc3, Slc16a3, Eif5,
Ptpn13, Actr2, Rnf2, Hnrnpdl, Gm10123, Rpl5, Acsl3, Nup155, Atrx, Ankrd1, Gpc3, Cenpv, Mif, Ezr, Col2a1, Hnrnpa1, Lama5, Sfrp2, Hsp90b1, Cpsf6, Hnrnpr, Usp47, Pfkfb3, Bsg, mt-Nd2,
Copb1, Tgfbr1, Idi1, Dpysl5, Twsg1, Zc3h14, Eif2s2, Itgb1, Vcl, Hspd1, Zranb2, Mkrn1, Rad21, Sub1, Wls, Ivns1abp, Smc2, Hmgcr, Sptbn1, Rpl18a, Nras, Supt16

Down-regulated or lower (498):
Psmd2, Idh2, Ftl1, Tdg, Map4k4, Ccnd1, Csk, Eif6, Gnb1, Phc2, Eef1d, Arhgdia, Rps23-ps1, Ptma, Midn, mt-Nd3, Akr1a1, mt-Nd5, Gap43, Psmb6, Itpa, Adrm1, Psmd13, Tmem14c, Serbp1,
Gars1, Hnrnpd, Mlf2, Rab1b, Nacc1, Pclaf, Rpl7l1, Dut, Plagl2, Anp32b, Hmga2, Cdc20, Fbl, Pdia6, Nop2, Rbm3, Limd2, Prr12, Myl7, Rpl8, Mthfd2, Szrd1, Slc4a1, Parp1, Gpx1,
Prpf19, Snrnp70, Git1, Tsc22d1, Peg10, C1qbp, Mllt1, Uhrf1, Ilf2, Cdc25a, Actc1, Raly, GM20390, Maz, Psmd4, Eif4h, Rpl18, Lap3, Actn4, Ssrp1, mt-Cytb, Sf1, Gm28661, Vim, Pcbp1,
Rps20, Basp1, Fkbp1a, Eif3g, Ahsa1, Rrm2, Tkt, Sec61b, H3f3a, Gart, Cd34, Map1b, Eif4g1, Id3, Pomp, Rps27l, Bop1, Nhp2, Ciapin1, Eif3d, Rpl24, Hbb-y, Marcksl1, Wdr1, Atic,
Txn1, Ywhab, Cdc34, Ube2s, Rps4l, Abcf2, Rps23, Pebp1, Rcc1, Ywhaz, Cand2, Nup62, Raver1, Hba-x, Ldb1, Atxn7l3, Eif3i, Slc25a4, Snrnp40, Aars1, Csnk2b, Rpl27-ps3, Aif1l, Bysl, Hint1,
Fbn2, Hdgf, Ubb, Ndn, Plxnd1, Cct7, Slc25a3, Dynll2, Mbd3, Igf2bp1, H2az1, Ahcy, Mdh2, Mrfap1, Dnmt3a, Psmd3, Hmgb3, Sf3b4, Ncor2, Atp5f1c, Txn2, Ppm1g, Anapc5, Ogfr, Rps3,
Nphs1, Plk1, Mrpl12, Ranbp1, Chaf1a, Nynrin, Psmb3, Tcof1, Fth1, Chmp4b, Rrs1, Hmbs, Tmsb4x, Uck2, Ogdh, Kdm2b, Ykt6, Tmsb10, Tk1, Cpox, Ccne1, Afp, Arid1a, Apex1, Ppia,
Gnas, Nutf2-ps1, Ywhah, Wdr46, Nkain1, Nme2, Myh6, Nrep, Nme1, Prpf31, Atp6-ps, Pabpc4, Prdx6, Auts2, Uqcrfs1, Emilin1, Sdc1, Rps12, Rpl15, Atp5po, Sars1, Rpsa, Sumo2, Col3a1, Rpl14,
Cox5a, Ppil1, Cdc37, Ssbp3, Rps13, Psmc1, Wdr18, Hspe1, Akr1b1, Kmt5a, Erh, Macroh2a2, D8Ertd738e, Pdap1, Uba52, Ago2, Marcks, Ubqln1, Zmiz1, Rps11, Akt1, Mcm3, Sae1, Nmral1, Hba-a1,
Palld, Btf3, Cfl1, Uba52rt, Map2k2, Atp5f1a, Ccnd3, mt-Nd4, Glrx5, Sdhb, Pcbp4, Rps7, Csnk1g2, Wdr6, Msn, Atp5mc3, Mars1, Mcm2, Myl4, Psmc3, Ccdc124, Rps19, Polr2m, Rps16-ps2, Phb1,
Alas2, Psma5, Ppp1r14b, Atp2a2, Rrp1, Rpl35, Actr1a, Ube2l3, Trim27, Cluh, Slc25a37, Hnrnpab, Ccnd2, Cyc1, Prdx1, Trim28, Zc3h18, Prmt5, Ptbp1, Eif4a-ps4, Ap2m1, Gm10275, Erdr1x, Srsf2, Rnf10,
Tubb5, Pcbp2, Rbm15b, Nedd8, Vdac2, Polr1d, Abcf1, Sox11, Thop1, Hyou1, Rangap1, Calm3, Fam168b, Rcc2, Tgm2, Hcfc1, Ran, Rpl11, Ybx3, Psmd7, Eif4a1, Ybx1, Igfbp4, Rpl7a, Nsfl1c,
Hmga1, Cs, Phf5a, Rps12-ps3, Ubtf, Elavl1, Actg1, Tlnrd1, Phb2, Rps5, Map7d1, Prdx2, Rpl27, Dbn1, Hnrnpm, Tma7, Lzts2, Eif4a3, Ak2, Psmb4, Rpl36, U2af2, Csnk1d, Kars1, Rpl10a,
Ruvbl1, Psma7, Metrn, Prrc2b, Fau, Rpl29, Txnrd1, Rbmxl1, Atp5f1b, Stmn1, Sh3pxd2b, Alyref, Actr1b, Armcx2, Ube2v1, Lars2, U2af1, Actb, Srm, Rpl6, Smarca4, Cdk4, Eif5a, mt-Nd1, Trim35,
Coro1c, Ints3, Cdk2ap1, Psmc4, Rplp1, Hba-a2, Fscn1, Dctpp1, Hsp90ab1, Ube2r2, Fen1, Hnrnpa0, Macroh2a1, Carm1, Ewsr1, Uba1, Cnbp, Ifitm2, Maged2, Timm23, Pbx2, Fus, Homer3, Atf4, Twist1,
Brd3, Tyms, Eif3l, Prrc2a, Sox4, Tuba1b, Plvap, Umps, Tbl3, Pcna, Cnot9, Rapgef1, Wars1, Tomm40, Foxk2, Ywhag, Mmp2, Elob, Hnrnpul2, Prmt1, Mdk, mt-Co2, Rplp2, Sfpq, Atp5mc1,
Gm10053, Cdh5, Mprip, Tpm3, Yars1, Senp3, Hmgn2, Eif1, Dcakd, Smo, Pin1, Epn1, Gatad2a, Got2, Raf1, Mcm5, Rps9, Fbxl19, Igfbp5, Trp53, Hbb-bh1, Traf4, Ttyh3, Mta1, Serpinh1,
Fbxw8, Abl1, Fabp5, Eif3b, Ctbp1, Arl2bp, Rpl41, Psat1, Fkbp4, Tead2, Psmb5, Cdkn1c, Rps21, Psmb7, Khdrbs1, Rpl19, Tcf3, Lmnb1, Sbk1, Pfn1, Rpl10, Uqcrc1, Hnrnpl, Nt5dc2, Nudc,
Rbbp4, Cycs, Bag6, Snu13, Slc25a5, mt-Co3, Sod1, Chchd2, Pabpc1, Psmc5, Prrc2c, Aldh18a1, mt-Nd4l, Rplp0, Ddx39a, Sulf2, Bex3, Rack1, Ptov1, Snrpf, Ppa1, Sumo3, Snrpb, Larp1, Rpl10-ps3,
Slc35a4, Mta2, Vars1, Aco2, Pa2g4, Hmgn1, Rpl13, Ndufv1, Myl12a, Ptp4a3, Set, Chtf8, Polr2e, Mybbp1a, Mknk2, Rps16, mt-Co1, Ubxn1, Lrrc59, Sec13, Psme3, Rps29, Oaz1

Study: GSE76552
